Organism: Mus musculus
Source: Enrichr library RNAseq Automatic GEO Signatures Mouse
Set type: genes differentially expressed between conditions of a GEO RNA-seq study

Up-regulated or higher (250):
Ptprd, Eno1, Ddr2, Elob, Igfbp5, Pebp1, Psrc1, Podxl2, Gas2, Rpl14, Unc119, Rpl21, Tma7, Rpl23a, Ccdc34, Drap1, Sox9, Ftl1, Mrpl52, Rps12-ps3, Foxp2, Eif2s2, Pygo1, Foxp1, Tbcb,
Pcdh18, Rp9, Gm14226, S1pr3, Rpl24, Scx, Slc22a17, Crabp2, Atat1, Foxf2, Osr1, Hoxb4, Serf1, Foxp4, Lsm4, Rpl19, Rbms3, Ddah2, Septin3, Rpl35, Dbi, Rps26, Snrpd2, Cdkn1c, Aff3,
Col26a1, Nicol1, Sbk1, Fkbp3, Pitx1, Atp5f1e, Rab34, Nlgn2, Tenm4, Snrpe, Atp5if1, Rpl28-ps1, Pkdcc, Ndufa2, Mpped2, Romo1, Peg3, Zfhx3, Rps10, Tshz1, Mfap4, Rpl26, Amot, Ank3, Nt5dc2,
Nnat, Tgfbi, Cd24a, Nme1, Crabp1, Hba-x, Hmgb3, Tmem119, Pbx1, Brd3, Epha7, Tead2, AC152063.15, Stmn1, Hsp90aa1, Rpl41, Ddt, Barx1, D8Ertd738e, Arhgef25, Gpc3, Luc7l3, Pax1, Cox7c, Dnm1,
Tbca, Pth1r, Clmp, Psmb6, Meis1, Cdo1, Enah, Nfatc4, Bcl7c, Ube2s, Scube3, Selenoh, Meis2, Aldh1a2, Eno3, Rps14, Ccnd2, Rps19, Tceal9, Nasp, Gsta4, Prrx1, Hnrnpc, Dact3, Rps28,
Cadm1, Efna5, Rpl31-ps8, Pafah1b3, Rpl11, Psip1, Ctxn1, Park7, H1f10, Tpm1, Hspe1, Ndufs6, Rps21, Vcan, Snrpg, Wbp1, Rpl8, Lgals1, Mdk, Pdgfra, Arl3, Cacnb3, Efnb3, Rpl36a-ps2, Wnt4,
Rps9, Ndufa7, Hoxa5, H2az2, Zic1, Hunk, Rps15, Bcl11a, Ssbp3, Sfrp1, Fzd2, Sulf1, Capn6, Rps17, Cntfr, Nr2f1, Lrig3, Ptn, Gm9843, Crispld2, Pdcd5, Efna2, Phip, Gstm5, Sumo1,
Cdk4, Bex2, Uba52rt, Cbr1, Hsd11b2, Hoxc5, Cxcl12, H3f3a, Ldhb, Ncam1, Hsd17b10, Hmgn1, Rpl18, Gstp1, Nkain1, Twist2, Rpl31, Prdx2, Atp5mf, Foxd1, Hbb-bh1, Pabpn1, Pcbp4, Pcolce, Pfdn5,
Lpar1, Twist1, Rps18, Wnt5a, Mfap2, Rpl37a, Dctpp1, Nmral1, Rpl32, Mrps21, Dpysl4, Ssbp2, Gapdh, Scube1, Rpl18a, Tbx2, Dcakd, Psmd1, Hmga2, Rps5, Gli1, Macroh2a2, Wdr86, Smarcd3, Hbb-y,
Gm10275, Eif5b, Sod1, Sox11, Cdh2, Igf2bp3, B4galnt4, Prrx2, Plppr3, Clip3, Rps13-ps2, Zfhx4, Ndufc1, Mif, Atp5mk, Rps23-ps1, Runx1t1, Asb4, Pdap1, Bex3, Fat1, Acat2, Ccar1, Atxn7l3b, Samd14

Down-regulated or lower (250):
Txnip, Plagl1, Kdr, Elk3, Nherf2, Fkbp1a, Sat1, Ets2, Ifitm1, Pear1, Slc29a1, Lcp1, Rasa3, Tspan9, N4bp3, Cpd, Pecam1, Npr1, Zfpm1, Col4a1, Plvap, Cd47, Sgk1, Elf4, Wasf2,
Arpc1b, Efna1, Arhgap31, Tagln2, Pon2, Emp1, Abca1, Tgm2, Anxa3, Tgfb1, Myo18a, Aplp2, Fbln5, Sipa1, Adgre5, Laptm5, Tspan18, H2-D1, Calcrl, Prkch, Slc6a6, Ptger1, Jcad, Nup210, Coro1a,
Spata13, Pxn, Ggta1, Dok4, Rhob, Map4k2, Prex1, Parvb, Sh2d3c, Itgb1, Ostf1, Thbd, Clec14a, Igfbp3, Esyt1, Cd34, Nid1, Man1c1, Sh3bp5, Kank3, Klf2, Cav1, Hbb-bs, Spag9, Ppm1f,
Fbln2, Atp1a1, Mcam, Adgrf5, Egfl7, Acta2, Klhl4, Elmo1, Arhgap23, Fgd5, Prcp, Myadm, Ehd4, Heg1, Unc5b, Cdc42ep1, Cd151, Jup, Sparc, Vat1, Plxnd1, Myo1c, Ednrb, Nfkb1, Cdh5,
Rassf2, Sparcl1, Tspan14, Dgkz, Wdr1, Iqgap1, Erg, Cdc42bpb, Ablim1, App, Col4a2, Ramp2, Arhgap18, Serinc3, Gimap6, Ly6e, Tmem88, Jag1, Ehd2, Nrarp, Atp2b4, Psap, Vwf, Itga6, Flt1,
Pde2a, Fam43a, Rasip1, Col18a1, Cd81, Eln, Eogt, Map3k11, Aplnr, Ece1, Bgn, Tinagl1, Kit, Crip2, Plekha1, Podxl, Csrp1, Tacc1, Pald1, Cldn5, Epas1, Ptprm, Tjp1, Mid1, Vim,
Tek, Ankrd13a, Tspan13, Fn1, Pea15a, Lamb1, Arhgap29, Arhgef15, Arap3, Lama4, Gnas, Sema6d, Ptp4a3, Col15a1, Cavin1, Ets1, Pam, Cotl1, Fermt3, Arhgdib, Acvrl1, Lamc1, Bcl6b, Piezo1, Emcn,
Cd93, Stat3, F11r, Swap70, Adgrg1, Hdac7, Colgalt1, Trp53i11, 2900026A02Rik, Agrn, Eng, Sptbn1, Plk2, Ltbp4, Man2b1, Gata2, Fyn, Prrg3, Sh2b3, Itga5, Tpst2, Lck, Pik3c2b, Cyp26b1, Acsl5,
Tie1, Tmem255a, Stab1, Cavin2, Cmtm6, Itm2b, Mmrn2, Hk1, Dock6, Ripor1, Afap1l1, Niban2, Hspg2, Sox13, Garre1, Kctd10, Selenop, Col6a1, Caskin2, Vasp, Arhgef1, Tcirg1, Ralb, Htra1, Esam,
Tcf7, Msn, Adam15, Trim25, Itga4, Ctsb, Zfp36l2, Notch1, Gnai2, Mmp15, Lrrc8c, Rgs2, Tgfbr2, Itpr3, Myh9, Lmo2, Snrk, S100a16, Gask1b, Fzd4, Nid2, Slk, Cd82, Shank3, Ucp2

Gene list: Mesoderm-Derived Pdgfra Emergence Aorta GSE114464 1
Study: GSE114464
